Set: CPC017 A549 6H-bapta-am-10.0
Species: Homo sapiens
Database: Enrichr library LINCS L1000 Chem Pert
Set type: genes differentially expressed after treatment with a drug or compound
Resource: https://clue.io/

Up-regulated or higher (106):
RRAGA ADCY2 TCP11L1 RRN3 CD33 HESX1 CEP76 BBIP1 CCDC144A NOS3 DNASE2 MIA2 DNTTIP2 CLPP PPARG NTRK2 RFX5 CPD ALDH6A1 FLJ42627 CDK18 CHRNA9 ARHGAP22 HDC DHX9
CRTC3 TRIM13 APBB2 ATXN1 ASPH DEFB1 KIR2DS5 GADD45B ENSA DGCR11 APC AAK1 BLOC1S1 APOE GRN TLCD3A CCDC81 CEP68 AICDA STX1A BTBD3 AMIGO2 CCDC198 HTR3A RAB11FIP2
APC2 CDH2 ASB4 CCL25 ARHGAP19 EIF4B PAX4 FMO2 ADGRB1 H4C4 ACVR1 TWF2 PGGHG GTF2H3 FOXRED2 ARFGEF1 FBRS XPNPEP2 ATG5 LIMCH1 DPT B4GALT1 CCDC7 NKAPD1 ADH5
TANK ARL6IP4 SNCA BIRC2 SIRT3 HNRNPH2 PLCE1 IGFBP1 ALDH3A2 GHR STIMATE GAR1 DHRS12 CD3E CD4 SDHB CLU CBLL1 ASRGL1 ABHD5 ABCA4 ASCL1 FOXG1 COLGALT2 UCP3
CSTA BAHD1 PPP1R17 ZC3H7B CDC42EP1 CRY2

Down-regulated or lower (35):
PIGH, GPATCH3, OXCT1, PLPP1, GFI1B, MTCL1, AAGAB, IPO9, ATP2B1, CENPC, NENF, ITGB5, NR4A2, CHRNA5, RIMS2, ZNF862, ACAA2, CHIC2, LDOC1, KCND3, PTMA, XBP1, DAXX, HFE, UBE3C,
INHBE, BCAR3, COPZ1, DDR2, PRUNE1, EML3, ATP5MJ, SRPK3, MELK, INE1
